# Single High Heterogeneity Γδ GSE149356 1

Organism: Homo sapiens
Source: Enrichr library RNAseq Automatic GEO Signatures Human
Set type: genes differentially expressed between conditions of a GEO RNA-seq study

Up-regulated or higher (250):
AC009237.8 AC027612.6 ACTN1 ADAM23 ADORA2A ADSL AEBP1 AFF3 AGO2 AHR ANK1 ANKRD50 AP1S2 APEX1 APP ARG2 ARMCX1 ARPP21 ARRDC2 ASIC1 ATP5F1C BACH2 BCL6 BCL7A BEND5
BEX3 BEX4 BIRC2 BTBD3 BZW2 C1QBP CBX2 CCDC106 CCDC50 CCDC86 CCT2 CCT5 CD109 CD28 CD55 CD9 CDCA7 CEP170 CERS6 CLEC11A CLIP3 CPNE2 CPXM1 CTD-2616J11.11 CUX1
CYP24A1 CYSLTR1 DAAM1 DAPK1 DCP2 DDX21 DDX49 DEPDC7 DGKA DNMT3A E2F1 ECEL1 EFNA1 EIF2A EPDR1 EPHB6 EVA1A EXOSC5 FBLN7 FCGBP FKBP1A FLNB FNBP1L FOS FRMD4A
FSTL1 FXYD2 GLIS1 GPR15 GPR55 GRK5 GTF3A H1-0 HBS1L HDAC2 HMGA1 HMGB3 HRH2 HSPB1 IFT80 IGF2BP3 IGHV3-15 IGLV5-37 IL23A ILF2 INF2 ITGA6 ITM2C ITPA JUP
KDM5B KLF7 KLHL3 LDB2 LDHB LEF1 LIMS2 LLNLR-285B5.1 LRRC2 LRRC8D LRRN1 LRRN3 LYPD3 MACROH2A1 MAP3K1 MARCKSL1 MCTP1 METTL21A MEX3B MFGE8 MGLL MGST2 MME MPZL2 MRC2
MRPL37 MSH2 MYB MYL6B NDFIP2 NHLRC4 NKD2 NLRP6 NME1-NME2 NOP10 NR4A1 NREP NRROS ORAI2 P2RY1 PAICS PDE6G PDE7B PES1 PIP4P2 PKIA PLAG1 PLCB4 PLEKHF2 PLK2
PODXL2 PPP1R15A PPP1R1C PRDM16 PRKAR1B PRXL2B PTOV1 PTPRK PTPRS PUM3 PUS7 RAB13 RAB3GAP1 RALA RALGPS2 RAPH1 RARA RASSF8 RCAN3 RETREG1 RGS10 RHOBTB1 RHOH RIMKLB RIOK1
RP11-298A10.2 RP11-302M6.4 RP11-61L23.2 RP4-559A3.7 RRP12 SCML1 SCML2 SEH1L SEPTIN6 SERINC5 SFXN1 SGK1 SHMT2 SINHCAF SIRAL2 SLAMF1 SLC25A33 SLC25A46 SLC25A5 SLC40A1 SLC43A3 SLC5A3 SLC7A6 SLCO4A1 SLX9
SMARCA1 SMC4 SMOX SOX4 SPINT2 SPTBN1 STK26 STMN1 SUN1 SYNCRIP TAF9B TAGLN2 TBXA2R TCEA3 TCEAL9 TCF7 TESPA1 TIAM1 TIMP2 TIPE1 TKT TLR5 TMEM198B TNFRSF10A TP53I3
TPTEP1 TRAF4 TRAV29DV5 TRAV38-2DV8 TRBV13 TRBV21-1 TRDV3 TRIP6 TSPAN4 TSPYL5 TUBB UBE2E2 UTS2B VANGL2 WASF1 WDR43 YPEL2 YWHAE ZDBF2 ZNF135 ZNF285 ZNF326 ZNF667 ZNF704 ZNF711

Down-regulated or lower (250):
UTY BTN3A1 DLG3 ARHGAP35 ZBTB38 SGCB KLRC4-KLRK1 HCST ARHGAP26 SP140 PTMS KIF5C PTGER2 ST3GAL5 NFIA DNAI3 PRKCE BCORP1 ADRB2 BICRAL MEGF9 CEP126 STOM MAP3K5 CHST12
PURA NR3C2 MT1F TRGC1 GAB3 SMKR1 TNIP3 IL12RB1 ACTN4 GNGT2 TRABD2A NIBAN1 TRANK1 AFAP1 PERP RADX RNPEPL1 EFCAB14 ENPP5 PTPN4 CX3CR1 MYO6 CAMK2N1 CLSTN1 LPCAT1
TMX4 PRDM1 SLA MAST3 SELENOM PRR5L FBXO32 DUX4L50 GALM ABI3 CYRIA SLC25A24 RNF135 IL15RA KIAA0040 GZMA TNFRSF1B APOL6 DNAJC6 AGO4 BMPR1A SLC4A10 GBP5 KIAA0319L FGR
BTN3A3 LIM2 TTC38 IGF2R SLC15A4 SLCO4C1 C12orf75 MT-ND1 RHOC NCAPH CST7 USP9Y CLIC3 CDC14B HLA-DPB1 TBX21 PRSS23 PTPN18 SLAMF7 F8 PLEK PTPRJ PRSS35 TRAPPC10 CARD16
NCOA2 TOGARAM2 ABCD2 PAX9 JUN OSBPL7 AHNAK PCED1B FYN CLCF1 CXCR6 CTSW CTSC CARINH RGS3 SLC4A4 PROM1 NFATC2 ADHFE1 GZMH CTSS ZBP1 PYHIN1 SLC45A1 FOXD2
CCL5 IQSEC1 DDX43 CMKLR1 CARD11 TPRG1 BHLHE40 AIM2 TENT5A PZP2P TMSB4Y MAP3K8 MYBL1 PLXND1 SGK3 PCBP4 ABHD17A SESN1 LYAR GALNT10 CCL4 SLC25A4 SYNE1 NCDN PATL2
ARHGAP25 CISH C1orf21 JAKMIP1 RAB11FIP5 MXRA7 PLEKHF1 NKG7 PTP4A2 TMEM181 B3GNT8 ZFY SYNE2 FCRL3 SPATA13 SLC20A1 RPS4Y1 SLFN11 EIF1AY ABHD2 CD81 DNASE2 TRAC MT-ATP8 CMC1
DENND3 CD160 SLA2 RP4-742C19.12 EMB JADE2 PRF1 DDX3Y PIP4K2A FCHSD1 CLIP4 PPP2R2B HOXC4 S1PR5 TGFBR3 MYO1F EFNA5 GZMB GNAO1 TBC1D2B GSAP SLC66A3 APOL3 RAB11FIP4 FANCA
TSEN54 RPL23AP53 PTK2B CASP1 RP11-159J3.1 TBKBP1 RAB27B GZMK RASGRP1 GK5 IDS SLFN12L GNS RP11-834C11.7 APMAP ADGRG5 SH3BP5 AKNA RUNX3 PRKY VRK2 RP11-848P1.9 DRC2 EFHD2 ITPRIPL1
TXLNGY SIT1 PCBD1 SYT11 SRXN1 CXCR2 FASLG MCTP2 LAG3 KLHDC7B SERPINB9 ATP2B4 KIF21A ENPP4 CFAP68 TRIM69 ADGRG1 PIK3AP1 KDM5D USP28 INPP5D MIR9-1HG SLAMF6 RP11-693N9.2 ABHD14B

Study: GSE149356
